Set: BRD-K57537921
Species: Homo sapiens
Database: Harmonizome dataset LINCS L1000 CMAP Chemical Perturbation Consensus Signatures
Set type: small molecule perturbation
Association: gene-small molecule associations by differential expression of gene following small molecule perturbation
Measurement: gene expression by L1000 assay

Increased expression (15):
HSPB7 SYNE3 SLC26A4 KCNJ6 CBLIF CTIF COG7 ROCK1 TSHB DCAF13 TRHR HEBP2 BPIFA1 LRP1 PSCA

Decreased expression (13):
RNF167, SUV39H1, RNF5, NVL, ICAM3, RCL1, IFITM1, QPRT, GGCT, PIK3CA, PMEL, BDH1, ICOS
